# Rifampin-99 mg/kg in CMC-Rat-Liver-5d

Organism: Rattus norvegicus
Source: Enrichr library DrugMatrix
Set type: genes differentially expressed in rat or human cells and tissues after a compound
Resource: https://ntp.niehs.nih.gov/drugmatrix/

Up-regulated or higher (300):
Aadac, Aadat, Abat, Abca8a, Abcb11, Abcc2, Abcc6, Acadl, Acox2, Acsl1, Acsm2, Acss2, Adhfe1, Adi1, Auh, Agxt2, Ahcy, Ak3, Akap4, Akap8l, Akr1c14, Akr1d1, Akr7a3, Aldh6a1, Amacr,
Ang, Ankrd46, Aox1, Apcs, Apoa1, Apoe, Arap1, Asgr1, Asgr2, Atp5f1a, Atp5f1c, Atp5mf, Atp5pb, Azgp1, Bcar3, Bet1, Bri3, C10h5orf15, C1s, C3, C4bpa, Ca5a, Ccl6, Ccs, Cd1d1,
Cd302, Cdc50a, Cdh1, Cdo1, Cebpa, Cela1, Cept1, Ces1c, CES5, Cfi, Chdh, Chpt1, Churc1, Clta, Cmbl, Cmpk1, Cnn3, Cops9, Cpb2, Csad, Cstb, Ctbs, Cth, Ctsc, Ctsf,
Cxcl12, Cyb5a, Cyp1a2, Cyp2a2, Cyp2e1, Cyp3a18, Cyp3a23-3a1, Cyp4f6, Cyp7a1, Cyp8b1, Dcxr, Ddc, Dhtkd1, Dnaja2, Dpyd, Dram2, Dstn, Ebpl, Echdc2, Echs1, Emc3, Enpp1, Enpp2, Ephx1, Erlin1,
Fabp1, Fabp7, Fads1, Fads2, Fah, Fam120a, Fgb, Fmc1, Fmo5, Fndc3a, Ftcd, Furin, Galnt11, Gamt, Gcgr, Gch1, Gclm, Gdi2, Gjb1, Gk, Gls2, Glul, Glyatl2, Gne, Gstm1, Gsta3,
Gstt3, Hadh, Hibadh, Hmgb1, Hnrnpm, Hoga1, Hsbp1, Hsd17b10, Hsd17b2, Hsd17b6, Icam1, Idi1, Il1rap, Irf7, Itih3, Itih4, Ivd, Jade1, Kank1, Kdelr1, Khk, Klkb1, Krcc1, Lamp2, Lamtor2,
Lcat, Lgals8, Lias, Lipc, LOC100910973, Ltap1, Lypla1, Lyve1, Man1a1, Maob, Mat1a, Mbl1, Mccc1, Mgst1, Mpc1, Mpnd, Mrpl16, Mrpl9, Mrps23, Mrps35, Msmo1, Mtarc1, Myh9, Naxd, Ndfip1,
Ndufb8, Ndufs2, Nipsnap3a, Nit2, Nlrp6, Nme2, Nnt, Nop53, Nr1d2, Oaf, Oas1k, Osgin1, Otc, Pacc1, Paics, Pbld1, Pccb, Pdia5, Pfdn5, Pgcka1, Pgrmc1, Pigr, Plbd2, Plg, Plpbp,
Plpp3, Ppm1b, Prdx1, Prkd3, Prodh2, Psma4, Psmb4, Psmb9, Psme1, Psme2, Ptgr1, Pxmp2, Rab5a, Rab5if, Rbbp7, Rbis, Rbp1, Rcl1, Reep6, RGD1564906, RGD1565157, Rida, Rnase4, Rnf130, Rnls,
Rpl10, Rpl23, Rpl39, Rpl6, Rps10, Rps17, Rps5, Rps7-ps20, Rpsa, S100a16, Sc5d, Sccpdh, Sdf4, Sds, Selenbp1, Selenof, Selenoh, Selenoi, Selenop, Selenow, Sephs1, Serpina10, Serpina11, Serpina3c, Serpina3m,
Sft2d2, Slc19a2, Slc22a1, Slc25a10, Slc27a2, Slc2a2, Slc37a4, Slc38a3, Slco1a1, Slco2b1, Spp2, Srd5a1, Srsf11, Srsf5, Stac3, Stard10, Stmp1, Suclg1, SULT1C1, Sult1c2a, Sult1e1, Tbce, Thnsl2, Timm10, Tmbim6,
Tmed2, Tmem183a, Tmem205, Tmem256, Trappc6a, Trim5, Tsc22d1, Tspan12, Tst, Ttn, Txndc15, Ube2b, Ugp2, UGT1A6, Ugt2b15, Upb1, Uqcrc2, Use1, Usp18, Vegfa, Yipf1, Zfand6, Zfp638, Zfyve21

Down-regulated or lower (300):
Nit1, Btg2, Pnpla2, Apoc1, Hrg, Haao, Slc25a3, Bsg, Rps6, Larp4b, Akr1a1, Ppa1, Fetub, Mgat3, Acsl4, Phb2, Ndufb11, Slc34a2, Mrps7, Atp2b1, Acadvl, Slc16a1, Clu, Sdhb, Ldha,
Hp, Gldc, Kctd6, Lage3, Comt, Popdc2, Rrp7a, Pdia4, Atf3, Tcp1, Lamp1, C1qbp, Msrb1, Mpst, Rarres2, Atp5po, Dynll1, Bmal1, Kynu, Snx3, Avpr1a, Pemt, Tubb4b, Tent2, Vmp1,
Lrp1, Gbe1, Cd14, Tmem223, Tmem150a, Aspg, Cox5a, Serpina3n, Serpind1, Snw1, Creld2, Ca3, Sf3b2, Gc, Nudt4, Enc1, Rps20, Gck, Psmb7, Mrps5, Pts, Capn15, Shmt2, Gys2, Tmem97,
Rps3a, Serpini2, Orm1, Mbd3, Chst10, Prdx2, Klf6, Tpt1, Pnrc1, Mtarc2, Coa5, Hspa5, Tmem14c, Adtrp, Man2c1, Smim14, Isca2, Sumo3, Ehhadh, Alb, Sparc, Vdac3, Rack1, Cdkn1a, Chka,
Nudt21, Manf, Txn1, Zfp354a, Hbs1l, Tubb5, Rnf8, Nlgn2, Hal, Rdh16, Pklr, Zfp36l1, Sigmar1, Cdc42, Flna, Prelid1, Hadhb, Gnb1, Rps15, Tob2, Cisd1, Pgk1, Kcna2, Secisbp2l, Spcs3,
Dnase1l3, Cdh17, Sult1a1, Sert1, Sdf2l1, Slc6a13, Acta2, Slpi, Eif4g2, Sar1b, Rpl21, LOC120102456, Apoa2, Osbpl9, Cpt2, Ctsl, Hao2, Nptxr, Gnmt, Acox1, Decr1, Adora3, Herpud1, Mif, Ubqln1,
Adipor2, Ppp1r3c, RGD1561181, Anp32e, F10, Ndufa3, Slc38a2, G6pc1, Tat, Gclc, Sars1, Pah, Ifrd1, Smad5, Cisd3, Rpl32, Mrpl15, Psmg1, Rps11, Vps51, Tmed7, Mrpl42, Immt, Jun, Rpl12,
Insig2, Hspe1, Pecr, Faap24, Mrfap1, Ldhal1, Amfr, Tfrc, Hspa8, Inhbe, Psmc2, Clpx, Gspt1, Sult2a1, Nr1h4, Phlda3, Tsku, Acly, Tagln2, Jchain, Dgat2, Gars1, Fh, Cyp2c22, Abi1,
Bzw1, Lamtor1, Alas2, G0s2, Pon1, Col4a1, Pxmp4, Pabir1, Crat, Abhd8, Psmd2, Pdlim1, Zfp36, Cyp2c11, Ndufb10, Bkgd, Mfsd2a, Fasn, Crot, Ibsp, Tuba1b, Adamts1, Aldh3a2, Banf1, Nedd8,
LOC100125365, Stat3, Notch2, Nfe2l2, Acaa2, Esd, Depp1, Abhd14b, LOC120101643, Nomo1, Gckr, Scn4a, Rpl10a, Psmd11, Prph, Fam98a, Pdk4, Prodh1, Napa, Uso1, Psmd4, Copz1, Atp1b1, Pgap6, Dusp2,
RGD1563521, Erp29, Atp5mc3, Mdh1, Cideb, Smpd1, Nsun2, Acp2, Asic3, Cp, Txnip, Pgam1, Arf5, Fmo1, Dapk1, Ccdc47, Cpn1, Acads, Slc25a25, Ndufa5, Rnps1, Tsc22d3, Alad, Hmga2, Gda,
Pck1, Adh1c, Ghdc, Unc50, Tacr1, Map2k5, Tln2, Pttg1ip, Glod5, Itpa, Slc22a7, Stt3b, Urah, Gabarap, Fth1, Nupr1, Ndufb5, Psma6, Tmem147, Sephs2, Lypla2, Retsat, Eif5, Shfl, Cpt1a
